Organism: Homo sapiens
Source: Enrichr library LINCS L1000 Chem Pert
Set type: genes differentially expressed after treatment with a drug or compound
Resource: https://clue.io/

Up-regulated or higher (69):
APOC1 ZWINT CELF2 CDKN1A EMP1 LGR5 GADD45B PEA15 NEFL COL3A1 ZDHHC6 MCM7 KRT6B RGS2 LIG1 KRT13 PALLD CCN1 HBB ATP1B1 TBC1D9 FEN1 MCM5 TSPAN3 POLE2
KRT16 ID2 CLGN MX1 CCN2 USP1 IL2RG PXDC1 REEP1 TRIM2 DTL DMD CSRP2 ICMT DUSP14 SERPINB5 KRT17 GEM MAFF ENO2 CXCL13 KRT6A DSG3 SPRR1B MCM2
DCK H2BC12 SLC25A4 EZH2 RCAN1 RND3 PTGDS SAMD4A NIBAN1 MTCL1 CENPU CRYAB KRT15 RAD51C BCL11A GADD45A TFRC FANCI DPYSL2

Down-regulated or lower (46):
ABCC4 ARHGAP6 AURKA CA12 CCNB2 CDC20 CENPE CENPF DLGAP5 DTX4 EPHX1 GPX2 HMMR HMOX1 HSPA1A ID1 KCNJ15 KIF20A KYNU LGALS1 MVP NQO1 NR2F6 PCK1 PFN2
PLA2G2A PLK1 PLS1 PSCA PSRC1 RPS11 S100P SATB2 SCNN1A SELENBP1 SH3BP5 SIRT3 SORL1 SUCLG2 THBS1 TKT TNFRSF21 TREM1 TXNDC9 UCHL1 VAMP8

Gene list: LJP006 BT20 24H-mitoxantrone-0.04
